# CPC020 VCAP 24H-tizanidine hcl-10.0

Organism: Homo sapiens
Source: Enrichr library LINCS L1000 Chem Pert
Set type: genes differentially expressed after treatment with a drug or compound
Resource: https://clue.io/

Up-regulated or higher (26):
ATP2B4, CD4, CIZ1, CLTA, COL4A3, DTNA, EHBP1, EPS8L1, GAPDH, GNL3L, HAVCR1, HUWE1, IL21R, INF2, ING1, KIRREL1, LOX, PNLIPRP2, RB1, RENBP, SIKE1, STUM, TBC1D1, WASHC3, WSB1,
ZKSCAN5

Down-regulated or lower (48):
CAMLG CISD1 FN1 DENND3 CASP3 TMCO1 UFM1 BHMT2 AOAH AP3S2 AGK ALX3 CGREF1 BOP1 SATB1 CAB39 HSPA1A SMARCA4 FGFR2 MNAT1 B4GALT1 ADRB2 KRIT1 ACTC1 FBXW10B
AKR1C1 TPD52L2 BAX BLCAP CROCC BRCA2 HEMK1 CASP2 FOXA2 ASGR2 SLC37A4 CHRNG GNA15 ABCG4 APOC4 TRAPPC11 CAPRIN1 BMAL1 CYB5B RBM15B FST DUSP3 CSTF1
